Organism: Homo sapiens
Source: CM4AI KOLF21J CRISPRi Gene Perturbation Atlas, Harmonizome

Up-regulated genes (269):
ABCG5, ABL2, ACBD6, ACSM1, ACVR1B, ADAMTS14, ADORA3, ADPRM, AEBP2, AGTR1, ALDH9A1, ALOXE3, APP, ASB17, ASTL, ATF6, ATL3, ATP11A, ATP4B, ATP5PB, B9D1, BHLHE41, BIN2, BMP3, BRDT,
BTAF1, BTN1A1, C17orf78, C1orf210, C1orf232, C5AR1, C6orf58, C8orf90, CALHM3, CAVIN4, CCDC102B, CCDC71L, CCN3, CCNA1, CCR4, CDH17, CEP57, CFAP20DC, CHRD, CHRND, CISH, CLCA4, CLDN34, CLEC20A, CLEC2A,
CLEC3A, CLEC5A, CLEC6A, COL11A2, COLEC10, COX7A2L, COXFA4L2, CPA3, CPHXL2, CPLX1, CPSF4L, DAP, DDN, DEPP1, DNAAF8, DNAJB13, DPRX, DRP2, DTNA, DUSP5, EDDM3B, EEF1A1, EEF1AKMT1, EGLN3, EHD1,
EIF4E, ELFN2, EPCIP, ESYT2, FAM177B, FAM193A, FAM240C, FARP2, FAT2, FBXO39, FGF9, FJX1, FMNL2, FN3K, FNDC1, GATA5, GC, GDF7, GGACT, GNG13, GPC6, GSTA2, GTF2H3, GUCA1B, GUCY2F,
HBD, HEATR5A, HGD, HLA-DQA1, HMX1, IBSP, IFRD2, IGIP, IGSF9B, IL25, IL37, IL5, IMPG2, INMT, IQCF1, IRF8, IRX5, KCNH3, KIF4B, KL, KLHL33, LCP1, LMO2, LNP1, LONRF3,
LRG1, LRRC3, LRRC38, LTA4H, MANSC4, MAP2K2, MAPK10, MIA, MPHOSPH9, MT1G, MT1HL1, MT1M, MT1X, MYORG, NACA2, NCF1, NDP, NEUROG3, NFX1, NOD2, NOTO, NPR3, OOSP1, OOSP3, OPTC,
OR10A2, OR2B6, OR2L2, OR51I2, OR52A1, OR9A4, ORM2, OSBPL1A, OTUD6A, PCDHGB1, PCP2, PEX11B, PFDN2, PGBD5, PHTF1, PLA2G2C, PLAAT3, PLB1, PLD6, PLGLB1, PLS3, POF1B, POLR2I, POM121L2, POSTN,
PPP1R26, PRB4, PRKG1, PRL, PRR16, PRRT4, PRTN3, PSD2, PSMA8, PTGDR, PTGER2, PTPRH, PTPRR, RASIP1, RBP4, RGP1, RGPD2, RGS21, RNASE13, RNF17, RNF31, RPL11, RPL13A, RPL9, RPS15A,
RPS6KA1, RRAD, SASH3, SCAF1, SCRT1, SERPINA10, SERPINB2, SERPING1, SH2D7, SHE, SHISA7, SHOX, SIGLEC5, SLC10A6, SLC23A3, SLC25A6, SLC48A1, SLC4A1, SLC6A4, SMIM12, SMIM5, SND1, SPAG8, SPATA46, SPINK6,
SPRING1, SQOR, SRSF1, STK25, STK32A, STX19, SULT6B1, TAL2, TAS2R43, TBX22, TENM1, TES, TEX46, TLR4, TMEM217, TMEM35A, TMPPE, TMPRSS2, TOMM20, TPT1, TPTE, TRHR, TRPC5OS, TTC22, UBXN1,
UGCG, UGT1A6, URAD, USP28, VGLL3, VSIR, WASHC4, WNT3A, XIAP, YPEL4, ZNF280D, ZNF496, ZNF556, ZNF582, ZNF648, ZNF683, ZNF804A, ZNF835, ZNF843

Silenced gene: NDUFS8
